CPC009 PC3 6H-BRD-K91937579-10.0
Homo sapiens, Enrichr library LINCS L1000 Chem Pert

Set type: genes differentially expressed after treatment with a drug or compound
Resource: https://clue.io/

Up-regulated or higher (10):
CYP3A43, SOX11, REEP4, BSPRY, IGHM, ADH5, NPEPL1, FSD1, MAN2B1, WASHC3

Down-regulated or lower (3):
- BLNK (B cell linker)
- BLOC1S1 (biogenesis of lysosomal organelles complex 1 subunit 1)
- KDM4C (lysine demethylase 4C)
